Gene set: CRCGN016_MCF10A.WT.HP_24H:B22
Species: Homo sapiens
Database: Harmonizome dataset Carcinogenome Chemical Perturbation Carcinogenicity Signatures
Description: chlorambucil 99.58 um perturbation at 24 h in MCF10A.WT.HP (Carcinogenome)
Set type: small molecule perturbation
Association: gene-small molecule perturbation associations by differential expression of gene following small molecule perturbation
Measurement: gene expression by L1000 assay

Increased expression (402):
CDPF1 LRP10 PTGS2 TICAM1 STAP2 POLD4 DUSP14 MVP RGS2 WIF1 FHL2 ABHD4 SLC35A3 ST6GALNAC2 SLC2A6 NUCB2 DHRS2 PTPN1 INPP1 PDLIM1 TMEM50A VAT1 GLRX ADRB2 DDB2
TNIP1 PLK3 KRT34 DDA1 TP53I3 MICALL1 P4HA2 NOP10 GMIP MLLT11 DNAJB2 NOTCH1 IRF9 GRAMD2B PTPN6 STXBP1 TUBB6 OPTN PHLDA3 MINDY1 ITPKC CEMIP2 GPER1 TUFT1 CAPN1
TMEM59 MUC1 EPS8L2 SKIC2 EPHA2 SYNGAP1 DYRK3 RELB SESN1 ORMDL2 MYH9 CHIC2 SLC12A6 FDXR TP53BP2 FGFR4 MX1 CLTB MKNK1 SQOR DNAJB1 SLC35B1 TIMP2 ARHGEF5 KDM5A
PLA2G15 LPCAT3 PIGT NIT1 HERC6 YIPF1 ALAS1 PPP2R5B DHRS7 TIGAR STAMBP DNAJC4 STX4 GRN KCNK1 GIPC1 RAB4B TIMM22 IFI35 SERPINB7 ATP6V0B RPS27L KCTD9 LOC102724428 TMBIM1
IL22RA1 ARHGEF2 RETREG2 TMEM40 PGAP6 TOB1 KIF3C ZDHHC24 ISG15 MAPK3 DUSP11 HLA-G MAPK13 FERRY3 F11R ADGRE5 ABCA5 ZMAT3 SLC37A1 SRP14 TNFSF9 FOXO4 UBE2L6 FURIN TNFRSF1A
HMOX1 IGHMBP2 PLOD3 CASP7 SIRT2 IFI27 PERP PGPEP1 RHOC PFKFB4 TCIRG1 SCRN1 GCNT3 CLDN4 ATP6V1E1 IRF7 LGALS9C PLSCR1 EHD1 SPATA20 MAFF TRIM22 PMP22 HECTD3 GDPD5
ACOX1 IL4R CHMP1B CALCOCO2 RNF25 HLA-A SAMD9 FSTL3 RALA WNT5B ITPRID2 SIPA1 KIF3B ERCC1 SLC20A1 TCEA2 NPC1 CANT1 CYB5R3 SLC2A1 WNT7A ARSA AMN PPIC RABAC1
RUBCN GBA1 CYB5R1 AEN INPPL1 UBA52 ATF3 TSPAN6 SIRT7 TSPAN14 CTRB2 GABARAPL1 LGALS1 CDK7 SPTLC2 MED15 RHBDF2 ARAP1 CLDN7 CAMTA2 ATP5F1E DYNLT3 ATP13A2 ERCC6 FHIP2B
HCFC2 OXSR1 SAP30BP ATP6V1D CHRNB1 STAT3 ACOT9 ADAM8 SERPINE1 TMEM140 INF2 UPK1B OSBPL2 MYL6 MYL9 WSB2 APOBEC3C MPPE1 KLK1 PRR13 TSPAN1 INKA2 BAX WBP1L ACADS
RPP38 SLC16A6 DAPL1 PPP4R1 TMEM127 STXBP2 SMURF2 COX6A1 RABGGTA PLEKHM2 PYCARD CASZ1 SLC25A4 ETHE1 ARHGAP1 SP100 PRSS22 OSTF1 SDC4 AP1B1 CTAGE8 PARP12 CADM1 ANXA4 CALCOCO1
TMEM184B CYTH1 STAT1 BCL2L1 PBXIP1 FKBP1B ESS2 ASL SERINC5 CSRP1 KRT33A MICA SLC9A1 ECM1 SLC12A4 TJP1 DDR1 LIMK2 DUSP10 BBC3 USP6NL DEPDC5 IER3 CTF1 ASAP2
ADIPOR2 CCDC90B SUPT5H MAP1LC3B PSD4 LSR TRIM21 RIGI LOC127933115 ARFGAP1 SYNC DGKA CD82 TSG101 CDR2L CNRIP1 TOM1L2 SFXN3 ANXA11 ELF4 CD37 ARSD PSMD2 SLC75A1 LLGL2
FOSL1 GPRC5A AVPI1 MDM2 IFT25 COX8A TRPV6 HLA-C CHPF2 CCND3 ATOSB ABHD8 BAG3 HBEGF JUND RNF11 CCPG1 PIEZO1 KRT8 GNAI1 CELA3B ICAM3 NECAP2 ZFP36 PDK2
MAPKBP1 CSNK1E STAT6 PITPNM1 RND1 TESK2 BCAS4 NCDN TNFRSF10B ITGB4 P2RX4 BEST1 MICAL1 HSD17B14 SLC44A4 HLA-B TRPM4 ISG20 FAM13B CCDC186 CCL20 CDS2 ATG2A VILL EMP1
ARMCX6 GLTP WIPI1 TNFAIP1 ABI1 CCNE1 MISP ATG4A TERF2IP MAN2A1 RTF2 DNMBP EMC7 HGS SLC20A2 PPME1 GNAS OCLN ATP9A MCOLN1 SERPINB8 LYPD3 NPLOC4 PLEK2 DAPK3
ABCA7 SEMA3C DNASE1L1 SEC61A2 GGTLC1 BIRC7 ERBB3 ATP4A PRAF2 WDR47 ARMCX3 DYNC1I2 MYO1E SNCA FES FBXO2 NEK7 SIN3B CHP2 CTSV RAB11FIP5 DDX27 HFE TOLLIP RABEP2
NRIP1 FASN

Decreased expression (474):
PSRC1, CDC20, UBE2C, KIF20A, CCNB2, PLK1, NLRP4, KIF14, TOP2A, BIRC5, LBR, CCNA2, NCAPD2, DEPDC1, CCNB1, CENPA, ASPM, MSRA, TSEN2, KIF4A, FBXO5, PIMREG, AURKB, DLGAP5, HMMR,
CDC25B, AURKA, C1QBP, CDK4, CDCA8, NEK2, HJURP, NCAPH, KIF23, PSMG1, OIP5, BPHL, CD320, CDCA3, KIF11, COG2, NEIL3, CDK1, TRAP1, SPC25, KIF15, PBK, CETN3, MAD2L1, TIMM9,
PARPBP, CDKN3, KIF18A, HADH, ERCC6L, RPIA, MKI67, MCM3, LMNB1, SPAG5, BLMH, LAP3, NDC80, CDC25C, EBNA1BP2, TTK, RUVBL1, MTERF3, NUSAP1, SHCBP1, CENPF, KIF18B, DBF4, CDCA4, HMGB2,
ECT2, LSM6, PARP1, CKAP2, COASY, BORA, TACC3, PDSS1, NFYB, CEBPD, CBR3, HSPD1, SUV39H1, ACOD1, NT5DC2, RACGAP1, MRPL19, TROAP, CIAPIN1, EXO1, TPX2, SKA1, CDC7, YKT6, CADPS2,
B4GAT1, PUS1, TMEM109, LSM5, HEATR3, RFC3, CENPE, MRPS18B, FIRRM, HNRNPA2B1, DET1, GALE, SPDL1, EMC8, MRPS2, DNM1, AIFM1, MKKS, CTNNAL1, TMA16, DKC1, DDIT4, APIP, RIDA, ISOC2,
EZH2, INTS14, NUDT6, GINS1, SF3A3, KIFC1, GEMIN2, GTSE1, PYCR1, HMGN4, ENTR1, ACOX2, CYCS, CEP55, SSBP2, BUB1, HEATR1, UBE2S, GPD1L, DNMT1, MAP3K4, PAXIP1, CRMP1, NUP37, YEATS4,
EXOSC8, NOP16, FANCC, CKS2, RFXAP, PARP2, REV1, EPHB2, APEX1, SDHAF3, CENPN, POLE2, MCM10, KIAA0586, ITGB3BP, TRIP13, CASK, PRC1, CBX3, NOP14, CHEK1, PUM2, RHOT1, CKS1B, CDC45,
TSPAN3, KIF22, MNDA, GCSH, DDX10, PPA2, MRPL58, PBX1, MRPL12, CCDC102B, MPHOSPH9, ANAPC10, DHFR, PIBF1, MPO, GPHN, RPUSD2, PMS1, NUBP2, MRPL4, RXYLT1, MTHFD2, UCHL5, STOML2, GNPDA1,
BUB1B, FAH, ELANE, ARB2A, SNRPA, TMPO, WDHD1, TRIM28, TRMT5, ZNF322, TUBGCP5, VCAN, SMARCD2, MYC, NDC1, NSD2, PRMT3, PTTG1, GEMIN6, BBS10, SNRPB2, ORC6, GRPEL1, NAA10, SNRPE,
CDC6, HMGB3, COPZ1, BCCIP, STRA6, FASTKD4, SRMS, TMEM177, ZBED8, RAD23B, SETD6, KCNA3, SMARCC1, URB2, AIMP1, TRIB2, ARHGAP11A, GINS2, TIPIN, E2F5, ZNF302, NSMCE4A, NUP133, PSIP1, MED27,
DARS2, NRF1, TKT, SMC4, AK4, ZNF83, VRK1, UGGT2, CPAP, G6PC3, HS3ST3A1, OARD1, TBL1XR1, NTHL1, MDC1, PLK4, MSH6, LIAS, CLOCK, CHRDL1, TRIM27, RPP40, NIPSNAP2, HDAC2, ZNF280D,
LSM2, AIMP2, TLCD3A, GPSM2, DHX29, HNRNPM, ANKS1A, TAF15, TAF1A, RSBN1, CISD1, HDHD5, PHOSPHO2-KLHL23, GGT5, SLC5A6, DPYD, RABEPK, BRD7, C1GALT1C1, RNASE6, NR2F1, COQ3, NETO2, RPA3, CCT6A,
PCF11, AUH, CTDNEP1, EID1, HSPA8, ZNF184, ILF2, NDUFAF4, TBP, BRIX1, TMEM176A, FGL2, PKP4, POLR3K, BRD3, MSH5, RNASE2, DPM3, CEP83, F13A1, ANKRD10, RCC1, IL33, UNC50, RNF146,
TLR2, CTSO, ENOX1, ZNF606, RLIG1, COMMD10, CEP112, RBMX, TFB2M, GINS3, GNL3, MAP2K5, MPHOSPH6, RPGRIP1L, THAP11, SNRPD2, CCNH, SAP30, CLEC5A, TDP1, NPDC1, ECPAS, CLIC2, ATAD2, MTHFD2L,
SMN2, ABCE1, CTSG, UXT, ICE1, DHX35, EEF2KMT, CFI, CTCF, ELP4, MTIF2, SRPK1, DPH5, FXN, FAM216A, PALS2, DPH2, HSPE1, ADGRA2, G3BP1, AUNIP, CHI3L1, KAT8, TIMM8A, PPIH,
NAE1, E2F8, ZNF16, SET, PPP1R26, RPRD1A, PDHB, MAP3K5, PFAS, BZW2, PCBP1, BICRAL, GALP, SLC37A4, THADA, DDX50, ATP5ME, PTGES3, CREG1, NFIL3, DPY19L1, PIGF, SUMF2, DNA2, LOC128966622,
PXMP2, ACTL6A, HAUS7, NUCKS1, CXCL12, PPA1, LOXL1, RTL8A, WDR82, MEOX1, ENOX2, DCK, NOL4, FBL, USP39, CSGALNACT1, SMARCE1, SMARCD3, CEBPA, SORD, ENY2, ARHGAP9, BOLA1, PROSER1, SELENOP,
ZNF318, DTWD1, FTO, TWNK, GARRE1, CEP76, PSAT1, PARG, FASTKD3, TMEM176B, RIOX2, IL7R, DLAT, PUS7, MCTS1, PAK1IP1, PHF2, NCAPG2, ENPP2, RDH14, TOP2B, OXSM, SNRPF, RAD50, NELFA,
MRFAP1L1, CLEC10A, PIGN, PRKDC, DNPH1, ARHGAP19, TAF4B, AHCTF1, NPM3, PGM1, WDR74, TPK1, DNAAF2, POLR2C, OBI1, ETAA1, NPL, CUL1, JADE1, SNRNP40, MEX3D, RRP15, MRS2, MRPL3
